Organism: Homo sapiens
Source: Enrichr library LINCS L1000 Chem Pert
Set type: genes differentially expressed after treatment with a drug or compound
Resource: https://clue.io/

Up-regulated or higher (77):
- ITGB4 (integrin subunit beta 4)
- BSPRY (B-box and SPRY domain containing)
- RPL18 (ribosomal protein L18)
- ACSL5 (acyl-CoA synthetase long chain family member 5)
- HCG4B (HLA complex group 4B)
- UTP14A (UTP14A small subunit processome component)
- PLXNA1 (plexin A1)
- FEV (FEV transcription factor, ETS family member)
- MBNL1 (muscleblind like splicing regulator 1)
- OLFML2B (olfactomedin like 2B)
- TAFAZZIN (tafazzin, phospholipid-lysophospholipid transacylase)
- MELK (maternal embryonic leucine zipper kinase)
- C5 (complement C5)
- EPB41L2 (erythrocyte membrane protein band 4.1 like 2)
- BEX4 (brain expressed X-linked 4)
- ANK2 (ankyrin 2)
- CENPC (centromere protein C)
- KRT6A (keratin 6A)
- HAVCR1 (hepatitis A virus cellular receptor 1)
- ARL6IP1 (ARL6 interacting reticulophagy regulator 1)
- AAGAB (alpha and gamma adaptin binding protein)
- BRCA1 (BRCA1 DNA repair associated)
- PHACTR1 (phosphatase and actin regulator 1)
- PHGDH (phosphoglycerate dehydrogenase)
- RGS5 (regulator of G protein signaling 5)
- BBIP1 (BBSome interacting protein 1)
- ABCC6 (ATP binding cassette subfamily C member 6)
- KLHL21 (kelch like family member 21)
- PTK2B (protein tyrosine kinase 2 beta)
- FNBP1 (formin binding protein 1)
- MMP1 (matrix metallopeptidase 1)
- AASS (aminoadipate-semialdehyde synthase)
- BOP1 (BOP1 ribosomal biogenesis factor)
- DTL (denticleless E3 ubiquitin protein ligase adapter)
- LYRM1 (LYR motif containing 1)
- DTNA (dystrobrevin alpha)
- NMT1 (N-myristoyltransferase 1)
- AKAP9 (A-kinase anchoring protein 9)
- DVL1 (dishevelled segment polarity protein 1)
- LDHA (lactate dehydrogenase A)
- DICER1 (dicer 1, ribonuclease III)
- HSPH1 (heat shock protein family H (Hsp110) member 1)
- CORO1A (coronin 1A)
- HSP90B1 (heat shock protein 90 beta family member 1)
- ABCC8 (ATP binding cassette subfamily C member 8)
- SMC1A (structural maintenance of chromosomes 1A)
- SOX11 (SRY-box transcription factor 11)
- DDX4 (DEAD-box helicase 4)
- CHD5 (chromodomain helicase DNA binding protein 5)
- AGRN (agrin)
- ALDOB (aldolase, fructose-bisphosphate B)
- IGHM (immunoglobulin heavy constant mu)
- DBI (diazepam binding inhibitor, acyl-CoA binding protein)
- PWP1 (PWP1 homolog, endonuclein)
- WSB2 (WD repeat and SOCS box containing 2)
- CALM3 (calmodulin 3)
- CACNB2 (calcium voltage-gated channel auxiliary subunit beta 2)
- ZNF586 (zinc finger protein 586)
- WNT7A (Wnt family member 7A)
- CNOT7 (CCR4-NOT transcription complex subunit 7)
- RPA1 (replication protein A1)
- RAB11FIP2 (RAB11 family interacting protein 2)
- NREP (neuronal regeneration related protein)
- IGFBP1 (insulin like growth factor binding protein 1)
- REEP4 (receptor accessory protein 4)
- ACTL7B (actin like 7B)
- PKLR (pyruvate kinase L/R)
- CXCR4 (C-X-C motif chemokine receptor 4)
- NPEPL1 (aminopeptidase like 1)
- COL11A2 (collagen type XI alpha 2 chain)
- XK (X-linked Kx blood group antigen, Kell and VPS13A binding protein)
- CAPRIN1 (cell cycle associated protein 1)
- ATP9B (ATPase phospholipid transporting 9B)
- EML3 (EMAP like 3)
- EDA2R (ectodysplasin A2 receptor)
- C2orf68 (chromosome 2 open reading frame 68)
- AKAP8L (A-kinase anchoring protein 8 like)

Down-regulated or lower (34):
PHKB DUSP3 ZNF83 CALU ASGR2 ABCC3 ASAP2 CREBZF DCAF11 BRCA2 NRSN2 ACSF2 BHLHE40 CDC14A MAB21L1 AQP1 EPHA3 AGL ZNF862 CDC14B DHRS12 AP3S2 FPGS AKR1A1 NTRK2
ZNF821 CEACAM1 CIB2 CUL9 DYRK1B AMACR CLINT1 SPAG7 CALM1

Gene list: CPC012 HCC515 6H-ossk 647368-10.0
